Organism: Homo sapiens
Source: Harmonizome dataset CMAP Signatures of Differentially Expressed Genes for Small Molecules
Set type: small molecule perturbation
Association: gene-small molecule associations by differential expression of gene following small molecule perturbation
Measurement: gene expression by microarray

Increased expression (99):
RIN3, EXOSC2, SLC3A1, OR2B6, ELAVL2, FETUB, ING4, RNF126P1, MATK, GRIP2, SLC24A1, SLC17A7, FCER1G, RHEB, GRK2, ELAVL3, SPTBN5, ZNF44, KCNAB1, RBMS2, ANXA2P1, FHL1, CIDEB, CCKAR, CTNS,
RBFOX1, ACTC1, PLEKHG3, PCDH12, THAP9, EFR3B, NTRK2, ALK, AMPH, GPR3, TMLHE, DTNB, AKAP5, SLC30A3, NTM, PAK4, SLC12A4, BICDL1, CDH11, DMRT1, CHRNA6, MEP1B, DUSP13B, GGT1, GLB1L,
KCNH2, PIK3IP1, HFE, SYNC, INPP4A, XYLB, LAT2, IKZF1, IRF8, LTBP4, SLC7A8, USP9Y, CTBP2, ITGB3, CASP10, SLC5A3, CD22, L3MBTL1, CLSTN3, GSK3A, PLEK, PTCRA, SIPA1L3, PPP1R37, ATG10,
COL6A1, FGFR1, MALL, MAPK8IP3, ZNF197, SIX3, ITPK1, CCT8L2, PCK1, NUP188, ENO3, MMP26, CAVIN1, MFSD6, NXF2, TJAP1, RAB3GAP2, MTMR7, EXPH5, HLA-DOA, KCNMA1, GADD45GIP1, TBX5, TCP10L

Decreased expression (98):
TMA16 ZNF423 NEUROD4 DNAAF2 CACNA1H TFF2 HOXC8 RNF2 NT5E OR2F1 KLHL25 STEAP4 LZTS3 TBX19 LOC390998 ARC TRIM21 ATG9A CALCOCO1 UBTD1 ABCA12 CSGALNACT2 ZNF74 MAP3K8 SAMD9
SPIDR ZNF16 ZNF747 ZNF10 ABHD3 C10orf88 TGFB1I1 PGR EFNA3 SLC44A1 LARP6 FAM120C ZNF701 LY6G6C ROBO3 H2AC13 HSPA1L CIDEC INPP5J WDR62 IDI2-AS1 ZNF816 SULT1B1 MDM4 UBXN6
CLBA1 TRPC5 BTF3P12 PCDHGB5 SOX12 TMOD1 SCAMP4 EHBP1L1 EXO5 ENTREP1 CAPN15 SPINK5 FAM110B PIGN USB1 ZBTB10 GALK1 CCRL2 NME5 TTBK2 PTDSS2 TAGLN TCTN2 FAM131A SLC12A6
TNS2 ATXN2L PCDHB8 DNMT3A STEAP1 SLC41A3 CENPO ZBTB44 PAIP2B STX1A QPCT RPA4 SYCP2 LGALS4 AFAP1 CBX4 SCGB2A2 AGMAT SLC35C1 GID4 ZNF37BP HOXA4 PLCB3

Gene list: prilocaine-4749
